Gene list: AA-74-ON06_1uM
Species: Homo sapiens
Database: Harmonizome dataset NIBR DRUG-seq U2OS MoA Box Gene Expression Profiles
Description: Dose=1uM, (2S,4S,5S,7S)-5-amino-4-hydroxy-N-[(1S,2S)-2-hydroxycyclopentyl]-7-[[4-methoxy-3-(3-methoxypropoxy)phenyl]methyl]-8-methyl-2-propan-2-ylnonanamide (Novartis, 57835538)
Link: https://pubchem.ncbi.nlm.nih.gov/compound/57835538
Set type: drug perturbation
Association: gene-drug perturbation associations by differential expression of gene following drug perturbation
Measurement: gene expression by RNA-seq

Increased expression (3):
HSPB1, BLVRB, RPLP1
